Organism: Homo sapiens
Source: Enrichr library LINCS L1000 Chem Pert
Set type: genes differentially expressed after treatment with a drug or compound
Resource: https://clue.io/

Up-regulated or higher (148):
- ABCC5 (ATP binding cassette subfamily C member 5)
- ACD (ACD shelterin complex subunit and telomerase recruitment factor)
- ADCY9 (adenylate cyclase 9)
- ADH5 (alcohol dehydrogenase 5 (class III), chi polypeptide)
- ALDH7A1 (aldehyde dehydrogenase 7 family member A1)
- ALG12 (ALG12 alpha-1,6-mannosyltransferase)
- APMAP (adipocyte plasma membrane associated protein)
- APOOL (apolipoprotein O like)
- ARIH1 (ariadne RBR E3 ubiquitin protein ligase 1)
- ATP1B1 (ATPase Na+/K+ transporting subunit beta 1)
- ATP6V0A1 (ATPase H+ transporting V0 subunit a1)
- ATP6V0A2 (ATPase H+ transporting V0 subunit a2)
- ATXN2L (ataxin 2 like)
- BABAM2 (BRISC and BRCA1 A complex member 2)
- BCL7C (BAF chromatin remodeling complex subunit BCL7C)
- C1QA (complement C1q A chain)
- CAPN3 (calpain 3)
- CCL17 (C-C motif chemokine ligand 17)
- CCND2 (cyclin D2)
- CDC14B (cell division cycle 14B)
- CEP104 (centrosomal protein 104)
- CEP76 (centrosomal protein 76)
- CHML (CHM like Rab escort protein)
- CLIP1 (CAP-Gly domain containing linker protein 1)
- COIL (coilin)
- COL4A3 (collagen type IV alpha 3 chain)
- COPS7B (COP9 signalosome subunit 7B)
- COPS8 (COP9 signalosome subunit 8)
- CPD (carboxypeptidase D)
- CRK (CRK proto-oncogene, adaptor protein)
- CSK (C-terminal Src kinase)
- CTNNAL1 (catenin alpha like 1)
- CTSL (cathepsin L)
- CUL9 (cullin 9)
- CYP2E1 (cytochrome P450 family 2 subfamily E member 1)
- DBI (diazepam binding inhibitor, acyl-CoA binding protein)
- DDX31 (DEAD-box helicase 31)
- DDX4 (DEAD-box helicase 4)
- DKFZP434A062 (uncharacterized LOC26102)
- DMWD (DM1 locus, WD repeat containing)
- DNMT1 (DNA methyltransferase 1)
- DYNC1LI2 (dynein cytoplasmic 1 light intermediate chain 2)
- DYRK2 (dual specificity tyrosine phosphorylation regulated kinase 2)
- EGFR (epidermal growth factor receptor)
- EI24 (EI24 autophagy associated transmembrane protein)
- ENPP1 (ectonucleotide pyrophosphatase/phosphodiesterase 1)
- EPS8 (EGFR pathway substrate 8, signaling adaptor)
- EPS8L1 (EPS8 signaling adaptor L1)
- FASTKD5 (FASTK mitochondrial RNA regulator 5)
- FBXO7 (F-box protein 7)
- FBXO9 (F-box protein 9)
- FRZB (frizzled related protein)
- GABPB1 (GA binding protein transcription factor subunit beta 1)
- GFUS (GDP-L-fucose synthase)
- GMDS (GDP-mannose 4,6-dehydratase)
- GMFB (glia maturation factor beta)
- GOLGA2 (golgin A2)
- H2BC4 (H2B clustered histone 4)
- H2BC8 (H2B clustered histone 8)
- HOMER2 (homer scaffold protein 2)
- HTR5A (5-hydroxytryptamine receptor 5A)
- HUNK (hormonally up-regulated Neu-associated kinase)
- HUS1 (HUS1 checkpoint clamp component)
- IDH3B (isocitrate dehydrogenase (NAD(+)) 3 non-catalytic subunit beta)
- IDUA (alpha-L-iduronidase)
- IGHMBP2 (immunoglobulin mu DNA binding protein 2)
- INF2 (inverted formin 2)
- INKA2 (inka box actin regulator 2)
- ITCH (itchy E3 ubiquitin protein ligase)
- ITGA2B (integrin subunit alpha 2b)
- ITGA4 (integrin subunit alpha 4)
- ITGB1BP1 (integrin subunit beta 1 binding protein 1)
- ITPR1 (inositol 1,4,5-trisphosphate receptor type 1)
- JMJD7 (jumonji domain containing 7)
- KAZALD1 (Kazal type serine peptidase inhibitor domain 1)
- KBTBD11 (kelch repeat and BTB domain containing 11)
- KCND3 (potassium voltage-gated channel subfamily D member 3)
- KCNMA1 (potassium calcium-activated channel subfamily M alpha 1)
- KNG1 (kininogen 1)
- LOX (lysyl oxidase)
- LRTM1 (leucine rich repeat transmembrane protein 1)
- MAPK1IP1L (mitogen-activated protein kinase 1 interacting protein 1 like)
- MISP (mitotic spindle positioning)
- MLEC (malectin)
- MPZL1 (myelin protein zero like 1)
- NASP (nuclear autoantigenic sperm protein)
- NAXD (NAD(P)HX dehydratase)
- NBR1 (NBR1 autophagy cargo receptor)
- NOTCH2 (notch receptor 2)
- NPBWR2 (neuropeptides B and W receptor 2)
- NPDC1 (neural proliferation, differentiation and control 1)
- NR0B2 (nuclear receptor subfamily 0 group B member 2)
- NR3C1 (nuclear receptor subfamily 3 group C member 1)
- NUDT21 (nudix hydrolase 21)
- NUDT9 (nudix hydrolase 9)
- ODR4 (odr-4 GPCR localization factor homolog)
- OGT (O-linked N-acetylglucosamine (GlcNAc) transferase)
- OR10J1 (olfactory receptor family 10 subfamily J member 1)
- P2RY2 (purinergic receptor P2Y2)
- PATJ (PATJ crumbs cell polarity complex component)
- PCBD1 (pterin-4 alpha-carbinolamine dehydratase 1)
- PCLAF (PCNA clamp associated factor)
- PCNA (proliferating cell nuclear antigen)
- PGAM1 (phosphoglycerate mutase 1)
- PGGT1B (protein geranylgeranyltransferase type I subunit beta)
- PLEKHH3 (pleckstrin homology, MyTH4 and FERM domain containing H3)
- PMP22 (peripheral myelin protein 22)
- PNP (purine nucleoside phosphorylase)
- POU3F2 (POU class 3 homeobox 2)
- PPFIBP2 (PPFIB scaffold protein 2)
- PPIA (peptidylprolyl isomerase A)
- PRAF2 (PRA1 domain family member 2)
- PRC1 (protein regulator of cytokinesis 1)
- PRKX (protein kinase cAMP-dependent X-linked catalytic subunit)
- PRR14 (proline rich 14)
- PRR14L (proline rich 14 like)
- PSMD10 (proteasome 26S subunit, non-ATPase 10)
- PSORS1C2 (psoriasis susceptibility 1 candidate 2)
- PTMA (prothymosin alpha)
- RAB3GAP1 (RAB3 GTPase activating protein catalytic subunit 1)
- RAD50 (RAD50 double strand break repair protein)
- RASGRP2 (RAS guanyl releasing protein 2)
- REEP5 (receptor accessory protein 5)
- RPS6KB1 (ribosomal protein S6 kinase B1)
- SFRP1 (secreted frizzled related protein 1)
- SLC25A13 (solute carrier family 25 member 13)
- SYNRG (synergin gamma)
- TAF4 (TATA-box binding protein associated factor 4)
- TALDO1 (transaldolase 1)
- TANC2 (tetratricopeptide repeat, ankyrin repeat and coiled-coil containing 2)
- TBC1D1 (TBC1 domain family member 1)
- TDRD3 (tudor domain containing 3)
- TJAP1 (tight junction associated protein 1)
- TRIM13 (tripartite motif containing 13)
- TSKU (tsukushi, small leucine rich proteoglycan)
- TXNRD1 (thioredoxin reductase 1)
- UBR7 (ubiquitin protein ligase E3 component n-recognin 7)
- WASHC4 (WASH complex subunit 4)
- WSB1 (WD repeat and SOCS box containing 1)
- YRDC (yrdC N6-threonylcarbamoyltransferase domain containing)
- ZNF451 (zinc finger protein 451)
- ZNF821 (zinc finger protein 821)
- ZNF83 (zinc finger protein 83)
- ZNF84 (zinc finger protein 84)
- ZNF93 (zinc finger protein 93)
- ZNRF4 (zinc and ring finger 4)
- ZPBP (zona pellucida binding protein)
- ZRSR2 (zinc finger CCCH-type, RNA binding motif and serine/arginine rich 2)

Down-regulated or lower (77):
- FST (follistatin)
- NCK2 (NCK adaptor protein 2)
- BBS4 (Bardet-Biedl syndrome 4)
- CRYAB (crystallin alpha B)
- ADD3 (adducin 3)
- FXR2 (FMR1 autosomal homolog 2)
- FBXW4P1 (F-box and WD repeat domain containing 4 pseudogene 1)
- CCNH (cyclin H)
- CD7 (CD7 molecule)
- IL1B (interleukin 1 beta)
- SMARCC1 (SWI/SNF related BAF chromatin remodeling complex subunit C1)
- ADCY2 (adenylate cyclase 2)
- GFER (growth factor, augmenter of liver regeneration)
- ZNF451 (zinc finger protein 451)
- BABAM2 (BRISC and BRCA1 A complex member 2)
- GM2A (ganglioside GM2 activator)
- GCNT3 (glucosaminyl (N-acetyl) transferase 3, mucin type)
- ANO10 (anoctamin 10)
- FOXG1 (forkhead box G1)
- DPYD (dihydropyrimidine dehydrogenase)
- FXR1 (FMR1 autosomal homolog 1)
- CYP1A1 (cytochrome P450 family 1 subfamily A member 1)
- ATXN7L1 (ataxin 7 like 1)
- TRIM23 (tripartite motif containing 23)
- ARF1 (ARF GTPase 1)
- ACTG1 (actin gamma 1)
- ARL1 (ARF like GTPase 1)
- ARHGAP15 (Rho GTPase activating protein 15)
- CD24 (CD24 molecule)
- JPT2 (Jupiter microtubule associated homolog 2)
- ASAP3 (ArfGAP with SH3 domain, ankyrin repeat and PH domain 3)
- EPB41L2 (erythrocyte membrane protein band 4.1 like 2)
- KDSR (3-ketodihydrosphingosine reductase)
- PSMB10 (proteasome 20S subunit beta 10)
- ARFRP1 (ARF related protein 1)
- CASP6 (caspase 6)
- CHIC2 (cysteine rich hydrophobic domain 2)
- HESX1 (HESX homeobox 1)
- QTGAL (queuosine-tRNA galactosyltransferase)
- HPRT1 (hypoxanthine phosphoribosyltransferase 1)
- CTAG2 (cancer/testis antigen 2)
- EIF4E (eukaryotic translation initiation factor 4E)
- CCNF (cyclin F)
- HSPA1A (heat shock protein family A (Hsp70) member 1A)
- CCND2 (cyclin D2)
- TMEM242 (transmembrane protein 242)
- BANF1 (barrier to autointegration nuclear assembly factor 1)
- CDKN1B (cyclin dependent kinase inhibitor 1B)
- NRF1 (nuclear respiratory factor 1)
- VAPB (VAMP associated protein B and C)
- IGFBP3 (insulin like growth factor binding protein 3)
- COASY (Coenzyme A synthase)
- RBMS1 (RNA binding motif single stranded interacting protein 1)
- COPB2 (coat protein complex I subunit beta 2)
- GALR3 (galanin receptor 3)
- ABHD5 (abhydrolase domain containing 5, lysophosphatidic acid acyltransferase)
- BLNK (B cell linker)
- EFNA4 (ephrin A4)
- TIMM9 (translocase of inner mitochondrial membrane 9)
- CDC6 (cell division cycle 6)
- ADCK2 (aarF domain containing kinase 2)
- CPNE6 (copine 6)
- FASTK (Fas activated serine/threonine kinase)
- HEMK1 (HemK methyltransferase 1, mitochondrial release factors N(5)-glutamine)
- ICAM3 (intercellular adhesion molecule 3)
- FERMT2 (FERM domain containing kindlin 2)
- DUSP7 (dual specificity phosphatase 7)
- DOT1L (DOT1 like histone lysine methyltransferase)
- SMNDC1 (survival motor neuron domain containing 1)
- RPIA (ribose 5-phosphate isomerase A)
- CRHR1 (corticotropin releasing hormone receptor 1)
- ADO (2-aminoethanethiol dioxygenase)
- ACYP2 (acylphosphatase 2)
- GABRA2 (gamma-aminobutyric acid type A receptor subunit alpha2)
- GRB14 (growth factor receptor bound protein 14)
- IFNA2 (interferon alpha 2)
- ATP7A (ATPase copper transporting alpha)

Gene list: CPC006 THP1 6H-dorsomorphin dihydrochloride-10.0
